Organism: Homo sapiens
Source: Enrichr library Proteomics Drug Atlas 2023
Set type: proteins whose abundance changes after treatment with a compound
Resource: https://www.nature.com/articles/s41587-022-01539-0

Up-regulated or higher (150):
CECR2, ZNF664, ABCA2, DST, RNF223, HAS3, TMEM59, ITM2C, APOB, PAQR7, IFITM3, SCD, GLRX, B9D1, SLC49A4, MYRF, NHLRC3, ACACA, SC5D, SERPINE1, ABTB1, TFDP2, TTPA, ICAM5, LPIN1,
LSS, LDLR, H1-0, ZG16B, HMGCS1, RBL2, ALDOC, KCNN4, FAR1, RNF139, TRIM2, ZNF623, F13A1, NR4A2, DHCR7, ASB13, TM7SF3, NSDHL, NBR1, SLC6A17, YPEL5, ETS2, NDFIP2, RDH11, PAH,
TMEM129, GABARAPL1, MSMO1, GNPTG, APOE, PDCD4, FN1, ARHGEF10L, DUSP4, ERBB3, MFAP3, HMGCR, ABHD18, KLHL2, SLC39A8, FASN, CDKN1A, TAX1BP1, COL13A1, EGR1, IDH1, GLMP, ITM2B, MCTP2, NCOA4,
MVK, ADCY5, MMAB, ACAT2, GJC1, HMOX1, SLC37A1, FBXL8, DHCR24, MAP1LC3B2, PLPP2, SLC25A1, ZNF618, CPVL, LIME1, MPZL2, NME3, MISP3, WIPI1, TNFRSF6B, GNE, MCL1, SERPINI1, ACSS2, RPAIN,
TMEM135, IGSF8, ZNF714, PBXIP1, RARG, NDRG1, PCSK9, LAMC2, DNAJB9, FGFBP1, TSPAN3, MICB, SLC38A2, CALCOCO2, LTBP4, AREG, ERG28, SQSTM1, MVD, TMSB10, VWA5B2, MYORG, FDFT1, COQ4, CEMIP,
AZGP1, CD63, FGFR4, NPC1, P2RX4, NEU1, HSD17B7, TMEM200A, SQLE, FADS1, FTH1, PET100, FDPS, BCDIN3D, RIOX1, PFKFB4, SCARB1, IDI1, CYP51A1, CDKN1B, ACACB, SLC26A6, ABHD3, LRP10, ACLY

Down-regulated or lower (144):
ACTBL2, AKNA, ALPK3, AMACR, ANKRD2, ANLN, AP5S1, ARHGDIB, ARID5B, ARL14EPL, ASAH1, AURKA, BCL2L12, BCLAF3, BUB1, CCDC97, CCN1, CCNA1, CCNA2, CCNB1, CCNB2, CDC20, CDC25A, CDCA2, CELSR3,
CENPF, CHSY3, CIB1, CMIP, CNN2, CRIM1, CSRP2, CTNNAL1, DAAM1, DONSON, DUSP5, E2F7, EXO1, F3, FMNL1, FZD1, GATD1, GEN1, GGACT, GLI2, IFFO1, IFFO2, IGFBP6, KBTBD8, KIF11,
KIF18A, KIF20A, KIZ, KLF4, KLHL21, KNSTRN, LCORL, LYRM1, MCOLN2, METRN, MLH3, MTRF1L, MYH8, NAAA, NAGS, NFE2L1, NFYB, NIN, NR1H2, ODC1, PAWR, PCLAF, PDE2A, PDSS1, PHF19,
PITX1, PLD6, PLK1, POLH, POLQ, POLR2I, PPP1R26, PPP2R2D, PPT1, PPTC7, PRPF40B, PRR11, PTBP1, PTTG1, RAD51, RCOR2, REV3L, RIPK4, RND3, RPP21, RPUSD1, RRM2, RUNX3, SAPCD2, SCARA3,
SH3RF1, SH3RF2, SHCBP1, SLC25A26, SLC39A14, SLC43A2, SLC7A1, SLX4IP, SMOX, SMPD1, SMTN, SNX15, SOCS2, SPAG5, SPDL1, SYTL3, TACC3, TBP, TEC, TFR2, THEMIS2, TIGD5, TMEM184C, TOP2A, TOR1AIP2,
TPM2, TPM4, TPX2, TRAK2, TRIM44, TTC7A, TTLL5, TULP4, UBE2S, UBXN2B, USB1, ZIC2, ZNF142, ZNF2, ZNF205, ZNF217, ZNF511, ZNF724, ZRANB1

Set: H 89
